# roxithromycin-3331

Organism: Homo sapiens
Source: Harmonizome dataset CMAP Signatures of Differentially Expressed Genes for Small Molecules
Set type: small molecule perturbation
Association: gene-small molecule associations by differential expression of gene following small molecule perturbation
Measurement: gene expression by microarray

Increased expression (100):
SLC9A8, PDE4C, DSC3, TSC22D2, ZNF76, NR5A2, FMO5, KIF1C, IRF2BP1, TRIM31, KRT83, POU3F4, BTF3P11, DLG1, FZD10, ITGA2B, ANKRD2, SFI1, SYT11, GBP1, CDK6, AGAP2, ZNF236, AHSP, HOXA9,
ZNF646, SLC49A3, PEX5, N4BP2L1, XCR1, N4BP2L2-IT2, LIMCH1, ST6GAL1, AAMDC, ELL2, DUSP6, IL2, GABRR2, MUC5B, SLC4A4, ZNF440, ALDOB, ARHGEF15, TCF3, AJAP1, ERCC2, ITGA3, CCNP, FSCN3, CRYBG2,
KDM4B, IL12RB1, RAB6B, IDI2-AS1, REC8, KHDRBS3, PSAT1, NME5, UBXN1, GABRA4, IL2RG, SAMD9, PLAT, PMS2P3, GNAO1, NTRK1, ALOX5, DST, STAB1, HTR1F, PECAM1, SUGP1, SPRED2, TPMT, CHRNA9,
ZC3H7B, TFAP2A, NTF3, SYMPK, CDH6, DRD1, FZD5, TJAP1, LRRTM2, HOXA10, CLCA1, CTSF, SLC7A8, MMP17, SMG5, FGF5, MUC3B, ITGB3, APLP1, CHRNE, MINAR1, CAMK4, KXD1, LILRB3, NACA2

Decreased expression (100):
- ALKBH4 (alkB homolog 4, lysine demethylase)
- ALS2CL (ALS2 C-terminal like)
- ANP32A-IT1 (ANP32A intronic transcript 1)
- AP1S1 (adaptor related protein complex 1 subunit sigma 1)
- ASH1L (ASH1 like histone lysine methyltransferase)
- BAK1 (BCL2 antagonist/killer 1)
- BBC3 (BCL2 binding component 3)
- BTF3P12 (basic transcription factor 3 pseudogene 12)
- CIDEB (cell death inducing DFFA like effector b)
- CLDND1 (claudin domain containing 1)
- CLK1 (CDC like kinase 1)
- CPSF7 (cleavage and polyadenylation specific factor 7)
- CRY2 (cryptochrome circadian regulator 2)
- CSTA (cystatin A)
- CTAGE9 (CTAGE family member 9)
- CUZD1 (CUB and zona pellucida like domains 1)
- CWF19L1 (CWF19 like cell cycle control factor 1)
- CYP4F12 (cytochrome P450 family 4 subfamily F member 12)
- DGAT1 (diacylglycerol O-acyltransferase 1)
- DIXDC1 (DIX domain containing 1)
- DNAJC3 (DnaJ heat shock protein family (Hsp40) member C3)
- EIF2S3 (eukaryotic translation initiation factor 2 subunit gamma)
- ELOVL4 (ELOVL fatty acid elongase 4)
- ELP3 (elongator acetyltransferase complex subunit 3)
- ERCC4 (ERCC excision repair 4, endonuclease catalytic subunit)
- F2R (coagulation factor II thrombin receptor)
- FGL1 (fibrinogen like 1)
- FOCAD (focadhesin)
- GAMT (guanidinoacetate N-methyltransferase)
- GINS4 (GINS complex subunit 4)
- GLS2 (glutaminase 2)
- GNG13 (G protein subunit gamma 13)
- GPR157 (G protein-coupled receptor 157)
- GTF2F2 (general transcription factor IIF subunit 2)
- GUSBP3 (GUSB pseudogene 3)
- H2AC13 (H2A clustered histone 13)
- H2AC14 (H2A clustered histone 14)
- HIRA (histone cell cycle regulator)
- IKZF5 (IKAROS family zinc finger 5)
- INCENP (inner centromere protein)
- IRF6 (interferon regulatory factor 6)
- JUNB (JunB proto-oncogene, AP-1 transcription factor subunit)
- KANSL1L (KAT8 regulatory NSL complex subunit 1 like)
- KLF2 (KLF transcription factor 2)
- KLHL25 (kelch like family member 25)
- KYAT1 (kynurenine aminotransferase 1)
- LMO2 (LIM domain only 2)
- LRCH1 (leucine rich repeats and calponin homology domain containing 1)
- LRRC37A3 (leucine rich repeat containing 37 member A3)
- MACF1 (microtubule actin crosslinking factor 1)
- MACROH2A2 (macroH2A.2 histone)
- MCC (MCC regulator of Wnt signaling pathway)
- METTL2B (methyltransferase 2B, tRNA N3-cytidine)
- MICAL3 (microtubule associated monooxygenase, calponin and LIM domain containing 3)
- MTMR6 (myotubularin related protein 6)
- NFKBIL1 (NFKB inhibitor like 1)
- PAFAH2 (platelet activating factor acetylhydrolase 2)
- PCDHA9 (protocadherin alpha 9)
- PCDHGB5 (protocadherin gamma subfamily B, 5)
- PHACTR4 (phosphatase and actin regulator 4)
- PIGQ (phosphatidylinositol glycan anchor biosynthesis class Q)
- PLA2G4C (phospholipase A2 group IVC)
- PRRG4 (proline rich and Gla domain 4)
- RAB11FIP5 (RAB11 family interacting protein 5)
- RALGPS2 (Ral GEF with PH domain and SH3 binding motif 2)
- RBL1 (RB transcriptional corepressor like 1)
- RIN1 (Ras and Rab interactor 1)
- RNF126P1 (ring finger protein 126 pseudogene 1)
- RWDD3 (RWD domain containing 3)
- SCHIP1 (schwannomin interacting protein 1)
- SDC3 (syndecan 3)
- SLC4A8 (solute carrier family 4 member 8)
- SLC67A1-AS (SLC67A1 antisense RNA)
- SNHG3 (small nucleolar RNA host gene 3)
- SPIDR (scaffold protein involved in DNA repair)
- SPTBN2 (spectrin beta, non-erythrocytic 2)
- STK4 (serine/threonine kinase 4)
- SUZ12P1 (SUZ12 pseudogene 1)
- TAF13 (TATA-box binding protein associated factor 13)
- TET3 (tet methylcytosine dioxygenase 3)
- TFAP4 (transcription factor AP-4)
- THRAP3 (thyroid hormone receptor associated protein 3)
- TIMM50 (translocase of inner mitochondrial membrane 50)
- TLR5 (toll like receptor 5)
- TMEM209 (transmembrane protein 209)
- TMEM254 (transmembrane protein 254)
- TNFSF9 (TNF superfamily member 9)
- TUBA3C (tubulin alpha 3c)
- WDR33 (WD repeat domain 33)
- WDR4 (WDR4 tRNA N7-guanosine methyltransferase non-catalytic subunit)
- XPNPEP3 (X-prolyl aminopeptidase 3)
- XRCC2 (X-ray repair cross complementing 2)
- ZNF16 (zinc finger protein 16)
- ZNF227 (zinc finger protein 227)
- ZNF35 (zinc finger protein 35)
- ZNF446 (zinc finger protein 446)
- ZNF480 (zinc finger protein 480)
- ZNF611 (zinc finger protein 611)
- ZNF652 (zinc finger protein 652)
- ZNF665 (zinc finger protein 665)
